# EPAS1

Organism: Homo sapiens
Source: Harmonizome dataset CM4AI KOLF21J CRISPRi Gene Perturbation Atlas
Set type: gene perturbation
Association: gene-gene perturbation associations by differential expression of gene A following perturbation of gene B
Measurement: gene expression by RNA-seq

endothelial PAS domain protein 1. This gene encodes a transcription factor involved in the induction of genes regulated by oxygen, which is induced as oxygen levels fall. The encoded protein contains a basic-helix-loop-helix domain protein dimerization domain as well as a domain found in proteins in signal transduction pathways which respond to oxygen levels. Mutations in this gene are associated with erythrocytosis familial type 4. [provided by RefSeq, Nov 2009] (NCBI Entrez Gene Database, 2034)

Increased expression (233):
CIROZ, DLX3, C9orf57, TOPAZ1, DDC, NDRG1, KCNK4, CLDN14, RSPH4A, OR56A4, SLC22A8, LOC390937, CLEC4G, SPAM1, SMIM41, ZNF804B, EPHB3, HRG, CD38, KIF1C-AS1, LCN12, SLC25A34, PAX6, C20orf204, CCL5,
FGF19, SLITRK6, IRGM, JPH1, CORO2A, PCDH8, BIRC3, FAM221B, RFPL3, DIRAS2, SFXN3, SSTR5, SCNN1G, CEP295NL, SULT1A4, H3C13, ACP4, NRAP, AZGP1, CFAP276, RIMBP2, HES3, USP50, C1orf141, UBE2NL,
PRR20G, LITAFD, GALR3, MYSM1, TRPC5OS, OXT, EXOC1L, LBX2, CRYGC, LY6S-AS1, SPINK14, TMEM121, PLK5, CRH, C1orf232, MROH2B, TEX13B, CIROP, MS4A6E, CD79A, CBLN3, NR1I3, TMEM235, SCRT2, IL6,
PRG4, GPR83, KLRF1, C1QL2, FAM186A, CDKN2C, BARX2, SAA1, IL1R2, PTH, FGFBP2, TRIM60, PTGDR2, CABP4, CELF6, CCDC9B, STING1, ARX, CD19, IGFL3, LAPTM5, GJA3, CFHR3, ST6GALNAC1, LTB4R2,
VN1R2, SYCP1, SPMAP1, ZG16B, ACTL10, TAS1R1, MT1M, SLC11A1, APOC4, RANBP3L, TTC9B, OR52K1, MS4A2, RAB40AL, LRRK2, TDRD10, GOLGA6A, UBQLNL, NUTM2A, ACKR2, FOSB, CEACAM16, ZNF365, RFX7, CPA2,
ERICH3, C20orf144, CHRNA6, SAMD7, RGS4, CDH22, HMGB4, KCNA2, CXorf49C, GOLGA8N, PDK4, GCNT3, LHX5, SLC38A8, CTSS, SAMD5, ANTXRL, PTPN20, MESP2, TRAK1, ANKRD53, C7orf33, GPR68, ITGAM, UBD,
WFDC10A, BANF2, SLC51B, NNMT, CYP3A43, NEUROD1, MMP10, CD22, TGM4, ARSH, SLX1A, BTBD16, DEFB123, MYOZ2, NLRP9, NLRP8, PADI6, CYP2C19, TUBAL3, TMEM132C, STEAP4, STYXL2, C20orf203, C2orf80, NT5DC3,
KLHL35, MYADM, RAB5B, TPRG1L, DNAAF10, KDM5A, TMEM161B, FANCD2, DST, CNST, ELL2, NMT1, KPNA1, ARHGEF12, IQGAP3, PLCXD3, NANOS1, DCAF8, RNF17, EPHA10, ZNF212, CHSY1, GPR179, TNFSF13, PLEC,
LOC112694756, RNFT2, VCP, HLA-DRA, ARL2, NPHS1, SPSB1, PEX19, PPP1R36, SPATA22, NBEA, CCSER2, HSPA12A, GAS7, CUZD1, MLST8, TMEM51, POFUT1, ZNF696, MROH1, IRS4, CNDP2, TMEM17, DAG1, ZFP2,
KANSL1, PHTF1, LGALS3, CRELD2, LSM2, SNRNP48, OSGIN2, VPS36

Decreased expression (101):
SLC44A4 ENPP6 SLC2A3 OCM DSPP MAFG ABRA SLC22A14 CALCA KIF19 GRAPL MYH3 NUTM2E ISLR2 FCMR ABCG4 OR2A5 FPR1 PGA5 HMGCLL1 PLEKHG7 CARD18 OR2A12 FAM107A KCNJ8
LBP THRSP ROPN1B EDN1 EDN3 OPRK1 SEC14L6 JSRP1 HUS1B PYCR3 CIMAP1B FAM240A GOLGA6L7 SQOR HSPB8 SEMG1 FUZ KDM4A SPDYE1 RPS27L DHRS2 GCAT MRPS34 LRFN3 ZNF721
MMP11 HUNK HIPK3 ITPKC DOK3 PNMT SEC22C RBM22 KATNA1 GDA SLCO2A1 ATP6V1H PAM OCIAD2 ZNF260 CLC BROX P2RX7 ANAPC4 RELL1 RPRM SLC38A4 SMIM47 ZNF843 SUSD3
RPL31 PPP1CC GPR19 SCUBE1 MRPS24 ZCRB1 SMAD6 SLC25A5 SEMA6A NEDD8 LRRCC1 HAVCR2 XPNPEP1 HMOX2 TAMALIN TTC14 KDM3A STARD4 VASN UTP20 HMCES RPL23A SMAD9 ZNF30 PLSCR4
CCDC183
